# GSE59141 Pregnant PRLRpos Mm Chip Islet

Organism: Homo sapiens
Source: Enrichr library Diabetes Perturbations GEO 2022
Set type: genes differentially expressed in disease samples or models against controls
Resource: https://appyters.maayanlab.cloud/#/Gene_Expression_T2D_Signatures

Up-regulated or higher (108):
- MAN2A1 (mannosidase alpha class 2A member 1)
- PKD1 (polycystin 1, transient receptor potential channel interacting)
- PEBP1 (phosphatidylethanolamine binding protein 1)
- SAXO6 (stabilizer of axonemal microtubules 6)
- LARP1 (La ribonucleoprotein 1, translational regulator)
- PRRC2A (proline rich coiled-coil 2A)
- CRY2 (cryptochrome circadian regulator 2)
- ATN1 (atrophin 1)
- APLP1 (amyloid beta precursor like protein 1)
- NBEAL2 (neurobeachin like 2)
- B4GALT6 (beta-1,4-galactosyltransferase 6)
- DLG5 (discs large MAGUK scaffold protein 5)
- ZXDA (zinc finger X-linked duplicated A)
- ZSWIM8 (zinc finger SWIM-type containing 8)
- AP2A1 (adaptor related protein complex 2 subunit alpha 1)
- PAPPA2 (pappalysin 2)
- RXRA (retinoid X receptor alpha)
- R3HDM2 (R3H domain containing 2)
- FAM234A (family with sequence similarity 234 member A)
- CELA3B (chymotrypsin like elastase 3B)
- NYNRIN (NYN domain and retroviral integrase containing)
- RAD21 (RAD21 cohesin complex component)
- PTOV1 (PTOV1 extended AT-hook containing adaptor protein)
- PHF2 (PHD finger protein 2)
- EPAS1 (endothelial PAS domain protein 1)
- PPP1R37 (protein phosphatase 1 regulatory subunit 37)
- MLXIPL (MLX interacting protein like)
- PRSS3 (serine protease 3)
- BCL6 (BCL6 transcription repressor)
- VIP (vasoactive intestinal peptide)
- GSE1 (Gse1 coiled-coil protein)
- POM121 (POM121 transmembrane nucleoporin)
- FAM107A (family with sequence similarity 107 member A)
- RGS2 (regulator of G protein signaling 2)
- TESK1 (testis associated actin remodelling kinase 1)
- SUSD6 (sushi domain containing 6)
- RERE (arginine-glutamic acid dipeptide repeats)
- JUP (junction plakoglobin)
- ANPEP (alanyl aminopeptidase, membrane)
- MAPRE3 (microtubule associated protein RP/EB family member 3)
- ARID1A (AT-rich interaction domain 1A)
- ABCA2 (ATP binding cassette subfamily A member 2)
- GAA (alpha glucosidase)
- NR1D1 (nuclear receptor subfamily 1 group D member 1)
- PRR12 (proline rich 12)
- NPY (neuropeptide Y)
- SH3PXD2A (SH3 and PX domains 2A)
- MAST3 (microtubule associated serine/threonine kinase 3)
- ATP2A3 (ATPase sarcoplasmic/endoplasmic reticulum Ca2+ transporting 3)
- CTRC (chymotrypsin C)
- VDR (vitamin D receptor)
- CEL (carboxyl ester lipase)
- PTPRN (protein tyrosine phosphatase receptor type N)
- CELF3 (CUGBP Elav-like family member 3)
- LRFN3 (leucine rich repeat and fibronectin type III domain containing 3)
- KRT7 (keratin 7)
- PRSS2 (serine protease 2)
- EPN1 (epsin 1)
- ZMIZ2 (zinc finger MIZ-type containing 2)
- KIT (KIT proto-oncogene, receptor tyrosine kinase)
- VWA5B2 (von Willebrand factor A domain containing 5B2)
- RNPEPL1 (arginyl aminopeptidase like 1)
- KMT2D (lysine methyltransferase 2D)
- SOX4 (SRY-box transcription factor 4)
- THRA (thyroid hormone receptor alpha)
- SKI (SKI proto-oncogene)
- FURIN (furin, paired basic amino acid cleaving enzyme)
- SLC18A3 (solute carrier family 18 member A3)
- TIMP3 (TIMP metallopeptidase inhibitor 3)
- PIANP (PILR alpha associated neural protein)
- CNTFR (ciliary neurotrophic factor receptor)
- NKX6-1 (NK6 homeobox 1)
- SDK2 (sidekick cell adhesion molecule 2)
- TMEM229B (transmembrane protein 229B)
- NECTIN1 (nectin cell adhesion molecule 1)
- VIPR1 (vasoactive intestinal peptide receptor 1)
- RDM1 (RAD52 motif containing 1)
- THBS1 (thrombospondin 1)
- CLSTN1 (calsyntenin 1)
- ENHO (energy homeostasis associated)
- PTPRF (protein tyrosine phosphatase receptor type F)
- ARHGAP36 (Rho GTPase activating protein 36)
- TMEM92 (transmembrane protein 92)
- FBXL16 (F-box and leucine rich repeat protein 16)
- MAST1 (microtubule associated serine/threonine kinase 1)
- UPP2 (uridine phosphorylase 2)
- PRRC2B (proline rich coiled-coil 2B)
- CD74 (CD74 molecule)
- SYNGAP1 (synaptic Ras GTPase activating protein 1)
- ABCA1 (ATP binding cassette subfamily A member 1)
- MTCH1 (mitochondrial carrier 1)
- PIP5K1C (phosphatidylinositol-4-phosphate 5-kinase type 1 gamma)
- LTBP4 (latent transforming growth factor beta binding protein 4)
- SIPA1L3 (signal induced proliferation associated 1 like 3)
- ZBTB16 (zinc finger and BTB domain containing 16)
- ADRA2A (adrenoceptor alpha 2A)
- SYCN (syncollin)
- CELA1 (chymotrypsin like elastase 1)
- USP51 (ubiquitin specific peptidase 51)
- TNS1 (tensin 1)
- FKBP5 (FKBP prolyl isomerase 5)
- GPX3 (glutathione peroxidase 3)
- CLIP3 (CAP-Gly domain containing linker protein 3)
- VSTM2L (V-set and transmembrane domain containing 2 like)
- SEZ6L2 (seizure related 6 homolog like 2)
- PCSK1N (proprotein convertase subtilisin/kexin type 1 inhibitor)
- INSRR (insulin receptor related receptor)
- AGAP1 (ArfGAP with GTPase domain, ankyrin repeat and PH domain 1)

Study: GSE59141
